Set: GSE244730 0 V 1 ERLOTINIB HUMAN
Species: Homo sapiens
Database: Enrichr library RummaGEO DrugPerturbations 2025
Study: GSE244730
Set type: genes differentially expressed after treatment with a drug or compound
Resource: https://rummageo.com/

Up-regulated or higher (799):
ABCA5, BCO1, FBXW4, USP11, TLE2, TCEAL9, GAST, SPMIP4, AVPR2, FLVCR2, ADCY6, INPP5J, ING4, IDI1, EEF1A1, PPARA, GPX8, HLA-C, HMGCL, MGST3, NUDT14, ABCG2, FBN1, MCCD1, WBP1,
PYROXD2, SUOX, MUC4, C8orf82, SSBP3, UBXN6, S100A10, PIEZO1, H3C7, CAVIN1, RIPK2, DIPK1B, TMEM230, ZMYM3, GPRC5A, TXNIP, DNAJB4, SIRT2, SPAG7, CDK5R2, LIPH, PGAP3, TMEM125, TTC9, MXD4,
ARPC5, EHHADH, TEAD3, SVBP, BHLHE41, SPACA9, MAF1, AK8, HFE, BMP3, ADD3, ALDH4A1, COL9A2, EIF4EBP2, SPSB3, RBM23, HSPG2, PDK2, MROH8, TRIM41, ANTXRL, DCDC2, MYOF, PPDPF, ZNF425,
TGFB2, RNF123, DNAJC4, COL25A1, RNPEPL1, IKZF2, ZBTB38, PPOX, FGFR3, VSIR, ZNRF1, EPB41L4A, BBS12, H2AC25, TYK2, ALKBH7, BAIAP3, FMC1-LUC7L2, GPR158, ARF5, ZNF816-ZNF321P, HMG20B, YPEL5, CAMSAP3, DYNLRB1,
RCBTB2, PTMS, NCOA2, TMEM120A, COQ5, GBA1, ETNK2, MYCL, YIPF3, ALDH3B1, INHA, MMP19, ZNHIT3, ERBB2, HAGH, MMRN2, CPAMD8, YPEL3, VGLL1, NUMA1, GRTP1, WFS1, HCFC1R1, PATJ, ULK1,
NADSYN1, NUCB1, TCAIM, KLHDC2, TALDO1, STBD1, KCNS3, MYL9, MAPK8IP3, PLA2G15, RGMA, ACYP2, AGXT, ZNF436, C14orf93, VDAC2, SLC25A1, CYBRD1, PLD3, AMACR, ERBIN, EVPL, STK11IP, FYN, COMMD6,
SEPTIN8, MSI2, DMTN, PTPRA, ATXN10, MAB21L4, PBX2, PBLD, FDXR, FRAT1, PTPN6, ARHGEF37, ARHGEF28, PLXNB1, PRSS35, C2orf81, KRT33B, BDH2, SYTL1, KDELR1, IGFBP6, ID3, RXRA, PIERCE1, GKN1,
ZNF503, PALM3, LPAR5, WBP2, ANXA8L1, B3GNT7, IFIT2, TAGLN2, ZNF585B, BAMBI, PIP5K1C, ZDHHC12, ZNF219, ARHGAP9, CORO2A, MVB12A, IGSF9, ARHGAP42, TJP3, PLEKHF2, INAFM1, SYBU, CFAP57, TLCD5, TBC1D9,
ARID5B, PRR15L, CAMK2N2, ZNF790, C19orf38, MSRB2, PABPC4, PINK1, STYXL1, IQCN, DCTN2, ABHD2, H2BC21, PCDH7, SULF1, SYT17, CACNG1, ZFTRAF1, KANK1, TMEM134, NIPAL3, FOXO4, WNT7B, SGPL1, KCP,
SVIL, BCL6, ADGRF4, RAB24, AHNAK, HUWE1, SLC7A7, VANGL2, TNS1, DNAI7, ZG16, ZNF564, CACNG4, CUL7, MORN2, PLCD1, TNFRSF21, SOX4, MYH14, GRN, P2RX6, ABCB8, DNM2, ZMAT2, GIMAP1,
TLE6, MX1, KRT4, TCF7L1, ALDH5A1, AMZ2, MMP24OS, SLFN5, TMEM101, GGTLC1, IGFBP3, PIGP, DDAH2, SYT8, CACFD1, DHRS12, AAMDC, SCRN2, OS9, OPTN, CMC4, CC2D2A, PBXIP1, IP6K2, FHDC1,
ZNF33B, PHGDH, ALDH3A1, PLEKHM1, LMOD1, SLC38A9, FAM53B, OPRL1, ORAI3, DYNC2H1, PLCE1, FOXN4, SCAMP4, SNN, SNCG, MGMT, CABLES1, KRT83, IFT22, MINDY1, TMEM175, ZNF561, THBS4, TOM1L2, B4GALNT2,
ZG16B, TCN2, GLUL, IL17RC, CTSO, SOX18, GAMT, PIAS3, ANKRD35, OSCP1, PM20D1, TAPBPL, CADPS, CLDN1, CARHSP1, ID2, NOP53, HAX1, NISCH, COX7C, MGST2, TNK2, PRAF2, SCARB2, ADD1,
KLHDC8B, GLCCI1, ADGRF1, IFT172, HLA-DMA, ARHGEF40, ROGDI, POMZP3, DNAJB12, CRIP2, ZCWPW1, PPP2R3A, SAP30L, DAZAP2, AGPAT2, FBRS, FNDC11, BCAS1, TMC6, B3GALT4, TTC21A, NAGA, PRSS12, TP53I11, MOSPD3,
PARP10, SEMA3F, RAB15, PPP1R37, MMUT, NRK, NCOA1, ITSN1, PHPT1, CREBL2, PTCH1, VILL, TSG101, VCAM1, TOP6BL, PLCH2, SLC9A1, AXIN2, LRSAM1, OTUD5, PTPRU, SSBP2, UBL3, SIX5, TMEM219,
UBE2L6, KBTBD3, TRADD, LGALS3, GTF2IRD2B, VIPR1, PXMP4, STARD10, SIRT5, TNIP1, LRRC23, PRR36, ANKMY2, ERBB3, MAST3, PCOLCE, EPS8, GPX1, SYCE1L, RIPK4, HID1, RNF141, PLA2G10, GTF2I, RNF144B,
TBC1D17, SAXO5, CAPNS1, C1orf105, NATD1, RBP3, CCDC102A, RHBDF1, REX1BD, PARP8, BIRC3, PARD6A, DENND4C, ARL3, DOCK3, MLYCD, RETREG2, AJUBA, DEMA1, SMIM29, CHMP5, GATA3, POLL, FGD4, SYNE4,
WDTC1, ERMAP, RPP25L, ELF5, ZKSCAN2, RABGAP1, FAM117A, HNRNPA1, ATP2A3, CRYL1, LYPD6, ATG9B, TCTA, ARHGEF10L, FGGY, KL, PLCD3, LMTK3, BABAM1, NME3, CASTOR2, SMIM1, FTL, RAB26, UBE3B,
ACER2, NOXO1, MSMO1, SMIM14, ARHGAP23, PRKAR2B, CREBRF, NDUFA1, CLU, FUZ, PLEKHG6, PRSS16, TLE5, BCAS3, RNASEL, FBXW5, SYNPO, RSPH1, ZNF358, PLAAT3, CCN5, UNC5A, CST2, KLF5, PMEL,
PBX1, CNRIP1, SSPN, DEGS2, PHYH, CKB, CACNB3, PLS3, TMSB4X, STAT5A, AGBL5, IRAG1, COX6A1, SWAP70, FRY, HPGD, PPCS, PROS1, OSR1, NIPSNAP3A, MED12, EXOC3L1, UGT1A6, FARP1, KCNE3,
ZNF599, S100A3, ATP7A, VRK3, HOPX, RRAGB, FZR1, PIN4, TRAPPC9, FBXL17, SEPTIN1, CYP2S1, BEND6, ASPSCR1, UQCRQ, TMEM37, TMPRSS2, TSKU, DECR2, HADHB, ADPRHL1, LMNB2, H2AJ, ANXA9, ALPP,
GRIA2, HGSNAT, TMEM254, LGALS3BP, MIEN1, CALHM3, DCAKD, CYP4F12, PSCA, ARL6IP4, NFATC4, BMPR2, ASPG, DCAF6, PRKCSH, B2M, UPK3B, CASZ1, WNT6, TNK1, VNN2, ARHGAP35, GSN, EEF2, ZBTB4,
ZMYND12, RNF213, MEIS2, AURKAIP1, NABP1, BTN3A1, SMIM19, ZNHIT1, AP4M1, EIF4B, SLC24A1, AKR1C3, S100A9, LEPROT, EPHX1, CFAP410, MCF2L, PEX11B, CRACR2B, RNF187, DCAF11, SHMT2, CLDN4, SMPDL3B, LAPTM4A,
CNKSR1, ACOT2, ANAPC16, MCEE, CSF2RB, MPG, SMARCA1, FZD2, HAUS4, FANK1, RBL2, RABAC1, DPM3, SHFL, TBCD, FOXO6, SHARPIN, PRX, TMT1A, PRMT2, HCN4, PRUNE1, HLA-A, PEX2, IQSEC2,
METRNL, ARRB1, PLAC8, HLA-F, SPATA20, DNAJC18, GPRC5B, NINL, PLK2, UQCRC1, MYO6, ENDOV, TMEM59, CLASP1, NDUFA2, PLEKHS1, SLC40A1, GRHL3, STX19, TMEM94, NFATC1, UQCRB, NR1H3, EEIG1, SMARCD3,
SLC29A3, NTF4, TEN1, CDKN1B, ZFHX2, CACNG6, PLPP1, ABRAXAS1, LZTS3, TRIM6-TRIM34, THNSL2, PHGR1, ITGAM, MED25, AP2A1, HEXIM2, ANKDD1A, AK9, RAPGEFL1, TRIM16, TMEM59L, EDIL3, FAM50B, GNS, BAD,
ASCL2, ILRUN, PLEKHA7, C11orf71, CFAP73, TMEM44, TP53INP1, CBLN3, BLVRB, DPP10, SP6, ITM2B, TECR, MAPK3, TTC3, CLSTN3, CTSF, FGD3, USP2, DYNC2LI1, DHRS1, HTR2C, DECR1, ADGRG2, SIDT1,
RRAS, LLGL2, PLAAT2, CHD3, NYNRIN, A4GALT, CXCL1, JOSD2, ACSF2, PRSS58, SEMA6C, CXXC5, DELE1, BORCS6, EVI5L, SLC12A3, SHF, GLP2R, TUBA1A, PET100, DGKA, SUSD3, ZC3H12A, CMKLR2, CABLES2,
OSBPL7, PAQR7, TNFSF4, NDUFB7, GLYAT, RAB11FIP4, ATP5MC2, CYTH2, PJA2, ZNF428, EXOC4, SLC2A11, ZBTB42, CCDC187, NFAM1, S1PR4, NFKBIA, XRCC1, RAB5B, H4C15, KIAA0513, AGR2, NDUFA11, SPIRE2, MATN2,
EFNA4, USH1G, PHF11, PGM2L1, BTBD16, SLC38A3, RPL13A, MYO1F, SQSTM1, POLR3GL, PTOV1, PARP3, CRPPA, ZNF367, PDLIM1, LRRC1, MICU1, FRMPD3, ACTR10, ACBD4, GLMP, DCAF8, BLOC1S1, LYRM9, FAM174B,
NTN1, YIPF1, OLFML2A, OR5AN1, SPPL3, ZBTB46, PIGU, BCKDHB, SOWAHB, OTUD1, RHOB, TNNI3, MAP3K8, SGPP1, TP53I3, ENTPD8, PIGZ, GAA, ARHGEF17, COXFA4, FN3K, SERTAD3, RTN4RL1, CTF1, PACSIN1,
DUSP10, EPS8L3, GNG7, CHURC1, SLC35D2, MYL6, HOXC4, TRIM29, LTC4S, DTX4, UBE4B, BKGD, HSD17B4, TMUB2, GALT, PEX39, ERMP1, STARD13, MCCC1, WBP1L, DOCK8, IRF7, FBXO34, CCN2

Down-regulated or lower (745):
AATF, ABCA1, ABCF2, ABCF2-H2BK1, ABHD17C, ABTB3, ACIN1, ACOD1, ACOX2, ACP7, ACSL5, ACTR3B, ADAM19, ADAP1, ADCY7, AEN, AGAP3, AGK, AGO2, AHCTF1, AIMP2, AIRIM, AK2, AK4, AK8,
AKIRIN2, ALAS1, ALKBH8, ANAPC1, ANAPC4, ANGEL1, ANP32A, ANXA5, AP3M2, AP4E1, AREG, ARFGEF3, ARHGAP39, ARHGEF10, ARHGEF4, ARK2N, ARL6, ARNT2, ASAH2, ASCC3, ASXL3, ATG16L1, B3GALNT2, B3GNT5, BCAN,
BCAP29, BCAS2, BCL10, BCL2L1, BMP6, BOP1, BRD1, BRD9, BRIX1, BUD23, BYSL, BZW1, C10orf90, C12orf56, C1orf52, C1QBP, C2CD2L, C6orf136, C8orf33, CAB39, CABP5, CACNG8, CALB2, CAMKK1, CBX3,
CCDC112, CCDC137, CCDC47, CCNE1, CCNH, CCNT2, CCT5, CCT6A, CCT8, CD274, CD300LD, CDC42SE1, CDCA4, CDCP1, CDK17, CDK5RAP1, CDK8, CDKL1, CDPF1, CEACAM1, CELF1, CEP104, CEP72, CHD1, CHERP,
CHORDC1, CHRNA3, CHST6, CHSY1, CIMIP2C, CITED1, CLCN2, CLCN4, CLDND1, CLMB, CLMP, CLPTM1L, CMC2, CMTM4, CMTR2, CNBP, COA7, COLEC11, COQ10B, CRCP, CSNK2A2, CSPP1, CSTF2, CTU2, CUL1,
CWC22, CWC27, CYB5D1, CYCS, CYREN, DBNDD2, DCAF13, DCAF17, DCLRE1B, DCUN1D3, DCUN1D5, DDX10, DDX18, DDX19A, DDX20, DDX24, DDX39B, DDX46, DDX52, DDX56, DENND5B, DESI2, DFFA, DGKE, DHODH,
DHX15, DHX33, DICER1, DIS3, DKC1, DMKN, DMTF1, DMXL2, DNAAF5, DNAH11, DNAJA3, DNAJB11, DNAJB6, DNAJC2, DNAJC21, DNAJC3, DNMT1, DOCK5, DOCK7, DROSHA, DUS4L, DUS4L-BCAP29, DUSP2, DVL1, E2F4,
EED, EEF2K, EEF2KMT, EFNB2, EHBP1, EIF1AX, EIF2AK2, EIF2B2, EIF3B, EIF3J, EIF5, ELL2, ELOVL6, EMC8, EMP1, ENOPH1, ENTPD6, ENTR1, EPB41L4B, EPCAM, EPHA2, EPOP, ERI1, ERN1, ESF1,
ETV4, EVC, EXOSC3, EXTL3, EYA3, F2RL1, FAF1, FAM135A, FAM219A, FAM91A1, FARSB, FAT1, FBXL6, FBXO30, FBXO31, FBXO41, FERMT1, FERMT3, FIP1L1, FLVCR1, FOSL1, FOXK2, FUBP1, FXN, G0S2,
GALNT17, GALP, GART, GAS7, GATAD2A, GCFC2, GCN1, GDAP1, GFPT2, GINS4, GK5, GLMN, GLRX, GLS2, GNL2, GNL3, GNL3L, GNPDA1, GPAT3, GPC6, GPR3, GRB14, GRK2, GRPEL1, GSG1L,
GSPT1, GSTT4, GTF2A2, GTF2H2, GTF2H2C_2, GTPBP1, GTPBP3, HAS3, HAUS2, HAUS6, HEATR3, HIF1A, HIP1, HMGA1, HNRNPDL, HNRNPK, HNRNPM, HPCAL1, HSD11B2, HSDL2, HSP90B1, HSPA14, HUS1, HYCC1, ICE1,
IDH3A, IER3, IFRD1, IGFBP4, IGFN1, IGSF6, IKZF3, IL13RA2, IL15RA, IL18R1, IL1R2, IL33R, IL37, IL4R, ILF3, ILKAP, IMP4, INTS13, IPO5, IPPK, IRAK1, JAG1, JAM2, KATNBL1, KCNH8,
KCTD15, KCTD9, KDELR2, KIAA0040, KIAA1755, KLC1, KLHL15, KLHL29, KPNA4, KPNB1, LATS1, LDAH, LDHA, LEO1, LEPROTL1, LETM1, LHX1, LIF, LIN9, LIPG, LMTK2, LONRF3, LOXL1, LRATD2, LRIG3,
LRP8, LRPPRC, LRRC58, LRRC8B, LRRD1, LRRFIP1, LTN1, LTO1, LTV1, LUC7L2, LYAR, MACF1, MAK16, MALT1, MAP2K3, MAP3K20, MAP3K4, MAP4K4, MAP7D3, MAPK6, MAPK8, MCFD2, MCM3AP, MCOLN2, MCUR1,
MED10, MED22, MEP1B, MEST, METAP1, METAP1D, METAP2, METTL16, METTL9, MFHAS1, MFSD2A, MGA, MIS12, MIURF, MOSMO, MPHOSPH10, MPHOSPH6, MPRIP, MRGBP, MRI1, MRM2, MRPL18, MRPL3, MRPL35, MTAP,
MTDH, MTFR1, MTG2, MTSS2, MYBBP1A, MYC, MYCBP2, MYH15, MYH16, MYO10, NAA40, NAALAD2, NAE1, NAMPT, NARS2, NAT10, NBPF14, NBPF20, NBPF8, NCAPD3, NCBP1, NCOA3, NCS1, NEDD4L, NEURL4,
NFE2L3, NFXL1, NGDN, NIPAL4, NLE1, NOC2L, NOG, NOL12, NOL8, NOP56, NOP58, NPAS2, NR2C2AP, NRP2, NSUN2, NT5E, NTSR1, NUDCD1, NUDT19, NUP205, NUP42, NUP50, NUP58, NUP88, NUP98,
NUS1, ODR4, OGFOD1, OGFRL1, OTUB2, P2RY2, P3H4, PACC1, PAFAH1B2, PAK1IP1, PALD1, PALS2, PARG, PARP2, PARVB, PAXIP1, PCDHB11, PCID2, PCMT1, PDCD2L, PDPK1, PDRG1, PDS5A, PEX3, PEX5,
PFAS, PFDN2, PGK1, PHC2, PHF10, PHF12, PHF5A, PHKA1, PINX1, PITPNB, PLCXD2, PLD6, PLEKHG5, PLGRKT, PLK3, PLPP6, PLXNA1, PM20D2, PMS2, PNO1, PNPT1, PODXL2, POLGARF, POLR1A, POLR1B,
POLR1D, POLR2D, POLR3E, POLR3H, POPDC3, POTEH, POU2F2, PPAN-P2RY11, PPIF, PPIL1, PPP2R2A, PPP2R2C, PPTC7, PRELID3B, PRKAR1B, PRMT3, PRMT5, PROSER1, PRPF19, PRPF3, PRPF38A, PRPF38B, PRPF4, PRR3, PSD3,
PSMC4, PSMG1, PTBP2, PTCD2, PTCD3, PTPN1, PTPN20, PTPRE, PTX3, PUM3, PUS7, PVR, RAB3IL1, RABEP1, RABEPK, RABGGTB, RANGAP1, RAPGEF5, RAPGEF6, RASSF3, RBBP8, RBM26, RBM39, RDH13, REXO4,
RFFL, RGS17, RIMKLB, RIN1, RIOK1, RNASE7, RNF126, RNF166, RNF8, RNPS1, RPF1, RPF2, RPIA, RPRD1B, RPS19BP1, RRN3, RSL1D1, SACK1A, SACK1G, SAFB, SCLY, SDC1, SEC14L3, SEH1L, SELENOI,
SEPTIN7, SERBP1, SERPINB8, SERPIND1, SETBP1, SETD1A, SFRP1, SH3KBP1, SHPRH, SIGLEC10, SIGLEC11, SLAIN1, SLC16A1, SLC16A3, SLC20A1, SLC25A13, SLC25A2, SLC25A32, SLC27A4, SLC30A1, SLC35F2, SLC35G2, SLC37A3, SLC39A14, SLC43A3,
SLC46A1, SLC51B, SLC6A8, SLC9A7, SLCO4A1, SMC5, SMC6, SMCHD1, SMG1, SMN1, SMN2, SMPD4, SMTN, SMURF1, SMURF2, SMYD4, SNRNP40, SNRNP48, SNRPA1, SNRPB2, SNU13, SOAT1, SOCS2, SOCS3, SOWAHC,
SPAG9, SPRY4, SRFBP1, SRPK1, SRPK3, SRPRB, SRRD, SRSF11, SRSF4, SRXN1, SSB, SSH1, SSR1, SSX2IP, STK17A, STK26, STK32C, STK4, STX1A, SUPV3L1, TAF1A, TAF1D, TAF4B, TANGO6, TASOR2,
TBC1D4, TBCCD1, TCP1, TENT4B, TET3, TEX101, TEX15, TEX30, TFB2M, TFR2, TGFBRAP1, TGM2, THBD, THOC1, THUMPD3, TIMM22, TIPIN, TLCD3A, TMED2, TMEM131, TMEM158, TMEM171, TMEM63A, TMX3, TNFRSF10A,
TNFRSF10B, TNFRSF25, TNPO1, TNS4, TOE1, TOMM22, TOMM70, TOP1, TOR3A, TPP2, TRAF3, TRAP1, TRAPPC4, TREML2, TRIM25, TRIM35, TRMT11, TRMT13, TRMT6, TRMT61A, TRMU, TRNP1, TRPV2, TSLIG3B, TSR1,
TTC4, TTF1, TTI1, TTL, TTLL12, TUBGCP4, TWNK, TXLNA, TXLNG, TXNDC5, TYW3, U2AF1, UACA, UAP1, UBA2, UBA5, UBE2F, UBE2G2, UBE2K, UBE3C, UBE3D, UBQLN1, UCHL3, ULBP3, USP32,
USP48, USP7, UTP15, UTP25, UTP4, UTP6, VDR, VRK1, WDR12, WDR17, WDR3, WDR36, WDR43, WDR5, WDR74, WDR77, WNK1, WNT7A, XDH, XPO5, XYLB, YEATS2, YES1, YRDC, ZBTB18,
ZBTB2, ZBTB24, ZC3H7A, ZCCHC4, ZDHHC14, ZFR2, ZHX3, ZNF146, ZNF267, ZNF276, ZNF326, ZNF343, ZNF507, ZNF530, ZNF562, ZNF587B, ZNF598, ZNF614, ZNF697, ZWILCH
